# CPC006 HT29 6H-BRD-K04853698-10.0

Organism: Homo sapiens
Source: Enrichr library LINCS L1000 Chem Pert
Set type: genes differentially expressed after treatment with a drug or compound
Resource: https://clue.io/

Up-regulated or higher (219):
ABI2 ABLIM1 ACAP1 ACTG1 ADAMTS7 ADCYAP1 ADH5 AGL AGO2 AIRIM AK2 AKIRIN2-AS1 AKR1A1 AKR1C3 ALDH1L1 AMACR AMDHD2 ANGPTL2 ANKRD10 ANKRD6 ANP32A ANXA11 ANXA4 AOC1 APBA1
APOE APOO APOOL AQP1 ARHGAP28 ARHGEF3 ARID5B ARIH1 ARL4C ARL4D ARL8B ARMC1 ART1 ASB1 ASB4 ASIC2 ASPA ATF4 ATP11A ATP1A1 ATP2A3 ATP2B1 ATP2C1 ATP5F1D ATP5MJ
ATP6V0E1 ATP6V1C1 ATXN10 ATXN2L AVP AVPR2 B9D2 BAHCC1 BAP1 BATF BCL7C BHLHE40 BMP10 C1orf116 C1orf35 C1orf54 C2orf42 CA6 CACNG4 CACNG5 CALU CAMK1G CAPG CARMIL1 CASQ1
CAV1 CBX3 CCDC106 CCDC59 CCL25 CCND2 CCR9 CD44 CD47 CD59 CDC20 CDC40 CDKN1C CEACAM1 CELSR1 CENPF CENPS CEP72 CEP76 CEP85 CERS4 CETN1 CFH CHMP1B CLDN15
CLDN7 CLN8 CLPX CNPY2 COL1A1 CPD CPN2 CST8 CYP4A11 CYSLTR2 CYTH1 DAP DCAF11 DCTD DDX10 DDX28 DDX31 DERA DGCR11 DHRS7 DICER1 DKK3 DLEU2 DPM2 DSG2
DUSP5 EDA EDEM3 EGFR EI24 EIF4E EMC7 ENDOU EPB41L3 EPHA3 FAM149A FAM149B1 FAM174C FBXO24 FDFT1 FMO2 FN1 FOXC2 FPGS FRY FZD3 G3BP1 GABRB3 GCFC2 GMCL1
GPR107 GPR22 GTF2H2B HDC HEMK1 HLA-C HLF HMX1 HNF4G HOMER2 HOXA1 HOXB8 HSP90B1 HTATSF1 HTR5A HYMAI IGSF9B IL17RC INKA2 JPT2 KCND3 KIF5C LAP3 LMCD1 LOXL3
MPIG6B NABP1 NOP16 NOS3 NOTCH1 NPTN ODR4 OGFOD3 P4HA2 PAXBP1 PHKB PKP3 PNP POLR1C POU5F1P4 PPIL2 PPP2R5B PRKAG2 PTMA PTPRF PWP1 RAC2 RAD50 RAD51C RADX
RAP1GAP REEP5 REG1CP RNGTT SH3BP5 SLC14A2 SMNDC1 SORBS3 SYK SZRD1 TAF1A TBC1D1 TCERG1 TMEM63A TRIM13 UBQLN2 VAV3 VWA7 XPNPEP2

Down-regulated or lower (100):
- AAK1 (AP2 associated kinase 1)
- ACAN (aggrecan)
- ACOT7 (acyl-CoA thioesterase 7)
- ACSL5 (acyl-CoA synthetase long chain family member 5)
- ADAM5 (ADAM metallopeptidase domain 5 (pseudogene))
- ADSS2 (adenylosuccinate synthase 2)
- AGXT (alanine--glyoxylate aminotransferase)
- AKAP9 (A-kinase anchoring protein 9)
- AKR1C1 (aldo-keto reductase family 1 member C1)
- AMH (anti-Mullerian hormone)
- ANKRD27 (ankyrin repeat domain 27)
- ANXA3 (annexin A3)
- AP3S2 (adaptor related protein complex 3 subunit sigma 2)
- APAF1 (apoptotic peptidase activating factor 1)
- APOA1 (apolipoprotein A1)
- APOL5 (apolipoprotein L5)
- APPBP2 (amyloid beta precursor protein binding protein 2)
- ARHGEF40 (Rho guanine nucleotide exchange factor 40)
- ASS1 (argininosuccinate synthase 1)
- AURKA (aurora kinase A)
- BBIP1 (BBSome interacting protein 1)
- BDH1 (3-hydroxybutyrate dehydrogenase 1)
- BTN3A1 (butyrophilin subfamily 3 member A1)
- C19orf53 (chromosome 19 open reading frame 53)
- C6 (complement C6)
- CADM4 (cell adhesion molecule 4)
- CALM1 (calmodulin 1)
- CASKIN2 (CASK interacting protein 2)
- CASP2 (caspase 2)
- CCT8L2 (chaperonin containing TCP1 subunit 8 like 2)
- CCZ1 (CCZ1 vacuolar protein trafficking and biogenesis associated)
- CD47 (CD47 molecule)
- CD84 (CD84 molecule)
- CD86 (CD86 molecule)
- CDC14A (cell division cycle 14A)
- CDH18 (cadherin 18)
- CDKL5 (cyclin dependent kinase like 5)
- CHEK2 (checkpoint kinase 2)
- CHL1 (cell adhesion molecule L1 like)
- CLN3 (CLN3 lysosomal/endosomal transmembrane protein, battenin)
- COL4A3 (collagen type IV alpha 3 chain)
- COPB2 (coat protein complex I subunit beta 2)
- CPA4 (carboxypeptidase A4)
- CRY2 (cryptochrome circadian regulator 2)
- CRYBB1 (crystallin beta B1)
- CSTF1 (cleavage stimulation factor subunit 1)
- CYB5B (cytochrome b5 type B)
- CYP1A1 (cytochrome P450 family 1 subfamily A member 1)
- CYP2E1 (cytochrome P450 family 2 subfamily E member 1)
- DAXX (death domain associated protein)
- DEGS1 (delta 4-desaturase, sphingolipid 1)
- DLX4 (distal-less homeobox 4)
- DNAH3 (dynein axonemal heavy chain 3)
- DNAJC4 (DnaJ heat shock protein family (Hsp40) member C4)
- DOCK6 (dedicator of cytokinesis 6)
- DPP4 (dipeptidyl peptidase 4)
- EBP (EBP cholestenol delta-isomerase)
- EGFR (epidermal growth factor receptor)
- EGR1 (early growth response 1)
- EIF1 (eukaryotic translation initiation factor 1)
- EIF4G1 (eukaryotic translation initiation factor 4 gamma 1)
- ELF4 (E74 like ETS transcription factor 4)
- EXT2 (exostosin glycosyltransferase 2)
- FCAR (Fc alpha receptor)
- FER (FER tyrosine kinase)
- FGA (fibrinogen alpha chain)
- FGF18 (fibroblast growth factor 18)
- FH (fumarate hydratase)
- FOS (Fos proto-oncogene, AP-1 transcription factor subunit)
- FRMPD4 (FERM and PDZ domain containing 4)
- GFI1B (growth factor independent 1B transcriptional repressor)
- GPATCH3 (G-patch domain containing 3)
- GPR25 (G protein-coupled receptor 25)
- GRB14 (growth factor receptor bound protein 14)
- H2BC5 (H2B clustered histone 5)
- H2BC8 (H2B clustered histone 8)
- HROB (homologous recombination factor with OB-fold)
- JMJD6 (jumonji domain containing 6, arginine demethylase and lysine hydroxylase)
- LSR (lipolysis stimulated lipoprotein receptor)
- NELFB (negative elongation factor complex member B)
- NGRN (neugrin, neurite outgrowth associated)
- OXCT1 (3-oxoacid CoA-transferase 1)
- PCM1 (pericentriolar material 1)
- PLA2G4A (phospholipase A2 group IVA)
- PTK2 (protein tyrosine kinase 2)
- RAB31 (RAB31, member RAS oncogene family)
- RETREG2 (reticulophagy regulator family member 2)
- RPN1 (ribophorin I)
- SCAND1 (SCAN domain containing 1)
- SINHCAF (SIN3-HDAC complex associated factor)
- SKIC8 (SKI8 subunit of superkiller complex)
- STAT5B (signal transducer and activator of transcription 5B)
- STX4 (syntaxin 4)
- SUGCT (succinyl-CoA:glutarate-CoA transferase)
- TEFM (transcription elongation factor, mitochondrial)
- TENT5A (terminal nucleotidyltransferase 5A)
- TIMM17B (translocase of inner mitochondrial membrane 17B)
- VCAN (versican)
- YRDC (yrdC N6-threonylcarbamoyltransferase domain containing)
- ZC2HC1C (zinc finger C2HC-type containing 1C)
